Cea-Tcb Cibisatamab Mkn-45 Tumor-Bearing GSE155887 1
Homo sapiens, Enrichr library RNAseq Automatic GEO Signatures Human

Study: GSE155887
Set type: genes differentially expressed between conditions of a GEO RNA-seq study

Up-regulated or higher (250):
ABHD17C, ACTL8, ACVR1C, ADA2, ADAM28, ADPRH, AFG2B, AGR3, AHSA1, AIFM1, AKR1C1, AKR1C2, ALOX12P2, ANKRD22, APCDD1, APOBEC3G, APOL1, APOL2, ARHGAP9, ARHGDIB, ARNT2, ATP5PF, ATP6V0E1, AVPI1, BAMBI,
BARX2, BCAP31, BCS1L, BIRC3, BTBD16, C10orf67, C2CD4A, C2CD4B, C6orf118, C7orf57, CA5B, CAPN12, CAPZB, CAST, CCBE1, CCL5, CCNDBP1, CCR5, CD2, CD47, CD52, CD96, CELF2, CETN2, CFAP45,
CFB, CFI, CIB1, CIITA, CIMAP1B, CKMT1A, CKMT1B, CLIC5, CMC4, COL9A2, COPS9, COX5A, COX6A1, CPHL1P, CRACDL, CSK, CTSL, CX3CL1, CXCL3, CXCR6, CYP4F25P, CYP4X1, CYTIP, DKC1, DOC2B,
DUT, EFHC2, EHD4, EID1, EIF3J, EMD, EML1, F8A1, FAH, FAM50A, FCRL3, FGF18, FGFBP1, G6PD, GAD1, GBP4, GBP5, GGCT, GLUD1, GLUL, GNLY, GRB14, GSDME, GTF2A2, GYG2,
HAPLN3, HAUS7, HERC5, HIVEP2, HMGN3, HPRT1, HSPE1, HTATSF1, HYAL1, HYPK, ICAM1, IFI30, IFITM1, IFITM3, IFT57, IKBKG, IL10RA, IL2RA, IL2RB, IL32, IMP3, ITGAE, ITGAL, IVNS1ABP, JTB,
LBH, LCP2, LEO1, LINGO1, LIPC, LIPM, LRG1, LRRC57, LTBR, MAGEA6, MICB, MIOS, MMP1, MN1, MNS1, MRPL18, MRPL39, MRPS11, MT1E, MTURN, NAA10, NDUFS5, NEBL, NEK9, NEU1,
NFKB2, NFKBIA, NKG7, NLRP1, NNMT, NSDHL, OAS2, OTOGL, PABIR2, PARM1, PAX6, PDIA3, PDLIM1, PHACTR3, PHC1, PLA2G1B, PLAU, PLCB2, POP5, PPEF1, PPP1R1A, PRKAB1, PROX1, PRR5L, PSCA,
PSMA4, PSME2, PTGER2, PTGS1, PTPN7, PTPRC, RAB27A, RAB9A, RBPMS2, RFC2, RFTN1, RNF10, RNF34, RP11-299H22.3, RPA3, RPS27L, RTL8C, SAMD9L, SEC11A, SELENOS, SEPTIN1, SFTA2, SLAMF6, SLAMF7, SLC25A14,
SLC27A2, SLC43A3, SLC44A3-AS1, SLC49A3, SLCO1B3, SMOC1, SNAP23, SNAPC5, SPG21, SPPL2A, SQOR, STARD5, STAT4, STRA13, SUCNR1, SULT1A3, SYAP1, SYN2, SYNE1, TAFAZZIN, TAGLN2, TCIRG1, TFAP2E, TIGIT, TM2D3,
TMA7, TMC8, TMPRSS3, TNFAIP2, TNFRSF18, TRAC, TRAF3IP3, TREX2, TRIAP1, TUBGCP4, TXLNG, TXN2, UBAC1, UNC45A, UTP14A, UTRN, VMA21, VWA3B, WIPF1, WNT7B, XAF1, ZAP70, ZNF511, ZRSR2, ZWILCH

Down-regulated or lower (250):
AADAT, ABHD18, ABL1, ABR, AC018641.7, ACOT11, ACSS1, ACVR1B, ADD3, ADM2, ADNP, AMMECR1L, ANKRD20A5P, ANKS4B, APBB2, ARID3A, ATP2C2, ATP7B, ATP9A, AUTS2, B3GALT5, B4GALT5, BDH2, BRSK2, C3orf85,
C6orf141, CA11, CA13, CACNA1D, CACNG8, CALU, CBS, CCDC85C, CCNI2, CD109, CD164, CDHR2, CEACAM5, CEP44, CEP68, CERT1, CLCN3, CLCN5, CLGN, CLIP2, COL17A1, CORO2A, CORO2B, CRACD, CREB3L2,
CREG2, CXXC5, CYP4F12, CYP4F3, CYP4V2, DAB2, DIRAS1, DLGAP4, DMBX1, DNAJC22, DNMBP, DSC2, DSG3, DTX4, EDA2R, ELMOD2, ENAH, ERN1, EVA1B, F2R, F7, FAM135A, FAM168B, FGD5, FKTN,
FMN1, FUT9, GAB1, GABRE, GALNT7, GAMT, GEMIN4, GLIS3, GPA33, GPANK1, GPR39, GREB1L, GSK3B, GTF2A1, H3C10, H3C6, HAS2, HEPH, HKDC1, HLCS, HNF4A, IL22RA1, INSR, IRS1, ITCH,
KALRN, KCNF1, KIF1A, KLHL23, KLHL35, KLK1, KPNA7, KREMEN1, LARP1B, LHFPL2, LIMK2, LPAR6, LPIN2, LRIG3, LRP1, LRRC31, LURAP1L, LUZP1, MAGI1, MAML3, MB21D2, MBP, MFSD8, MIA, MMAA,
MNMIP1, MOCS3, MOGAT2, MPP1, MRPS31P5, MTFR1, MTMR11, MYBPC1, MYO1A, N4BP1, NEK1, NHERF4, NHSL1, NMNAT2, NPFFR1, NR1I2, OVOL1, PCDHB14, PCDHGA10, PDGFB, PI4K2B, PIK3R1, PLAGL2, PLEKHB2, PLEKHG1,
PRKAB2, PRMT9, PRODH, PROS1, PRSS12, PSD2, PTPRB, PTPRH, PTPRR, PYGB, QPCT, RAB11FIP3, RAB33B, RALGPS2, RASA1, RBFOX2, RHOU, RNF128, RNF157, RP11-15H20.8, RP11-903H12.5, RUNX1, SATB1, SATB2, SEC24D,
SERINC5, SERTAD2, SESN2, SH3D19, SLC15A1, SLC16A4, SLC35D1, SLC39A5, SLC3A1, SLC41A2, SLC5A12, SLC7A11, SLC9A2, SMIM14, SMPDL3A, SMURF1, SOSTDC1, SOWAHA, SPCS3, SPON1, SRGAP1, STK39, STK40, STX3, SULT2B1,
SYT7, SYTL2, TCAM1P, TCF7, TCN2, TCP11L1, TGFBI, THRB, TIAM1, TLDC2, TMPRSS2, TNFRSF11A, TNIK, TOX3, TRAPPC11, TRIM2, TRIM44, TRPC4AP, TSHZ1, TSPYL5, TTC3, UGT8, USP54, VAPB, WDR33,
WDR44, ZFP30, ZHX3, ZNF136, ZNF160, ZNF318, ZNF321P, ZNF329, ZNF415, ZNF468, ZNF506, ZNF516, ZNF525, ZNF559-ZNF177, ZNF561, ZNF564, ZNF675, ZNF681, ZNF813, ZNF816, ZNF827, ZNF841, ZNF845, ZNF90, ZNF91
